# LJP005 SKBR3 24H-withaferin-a-10

Organism: Homo sapiens
Source: Enrichr library LINCS L1000 Chem Pert
Set type: genes differentially expressed after treatment with a drug or compound
Resource: https://clue.io/

Up-regulated or higher (88):
- DUSP5 (dual specificity phosphatase 5)
- KLF4 (KLF transcription factor 4)
- COL6A2 (collagen type VI alpha 2 chain)
- EGR1 (early growth response 1)
- BBLN (bublin coiled coil protein)
- CKS2 (CDC28 protein kinase regulatory subunit 2)
- AQP3 (aquaporin 3 (Gill blood group))
- STC2 (stanniocalcin 2)
- GEM (GTP binding protein overexpressed in skeletal muscle)
- MDK (midkine)
- CYP1B1 (cytochrome P450 family 1 subfamily B member 1)
- TGIF1 (TGFB induced factor homeobox 1)
- H2BC12 (H2B clustered histone 12)
- HOPX (HOP homeobox)
- PDGFC (platelet derived growth factor C)
- ECM1 (extracellular matrix protein 1)
- CSRP2 (cysteine and glycine rich protein 2)
- LEF1 (lymphoid enhancer binding factor 1)
- GDF15 (growth differentiation factor 15)
- TUBB2A (tubulin beta 2A class IIa)
- VIM (vimentin)
- SPARCL1 (SPARC like 1)
- GAA (alpha glucosidase)
- H2BC7 (H2B clustered histone 7)
- FOS (Fos proto-oncogene, AP-1 transcription factor subunit)
- NR4A2 (nuclear receptor subfamily 4 group A member 2)
- VCAN (versican)
- RAMP1 (receptor activity modifying protein 1)
- PRR7 (proline rich 7, synaptic)
- CBR3 (carbonyl reductase 3)
- HSPA6 (heat shock protein family A (Hsp70) member 6)
- EEF1A2 (eukaryotic translation elongation factor 1 alpha 2)
- SRGN (serglycin)
- SATB1 (SATB homeobox 1)
- IGFBP7 (insulin like growth factor binding protein 7)
- NME4 (NME/NM23 nucleoside diphosphate kinase 4)
- MICB (MHC class I polypeptide-related sequence B)
- LYZ (lysozyme)
- SFRP1 (secreted frizzled related protein 1)
- LSM5 (LSM5 homolog, U6 small nuclear RNA and mRNA degradation associated)
- ARL4A (ARF like GTPase 4A)
- HBB (hemoglobin subunit beta)
- PHLDA2 (pleckstrin homology like domain family A member 2)
- CCN1 (cellular communication network factor 1)
- MT1X (metallothionein 1X)
- AREG (amphiregulin)
- BAG3 (BAG cochaperone 3)
- DDIT4 (DNA damage inducible transcript 4)
- PERP (p53 apoptosis effector related to PMP22)
- DUSP2 (dual specificity phosphatase 2)
- DNAJB1 (DnaJ heat shock protein family (Hsp40) member B1)
- CRISP3 (cysteine rich secretory protein 3)
- SCUBE2 (signal peptide, CUB domain and EGF like domain containing 2)
- EMP3 (epithelial membrane protein 3 (MAM blood group))
- SEPTIN6 (septin 6)
- GSTO1 (glutathione S-transferase omega 1)
- ZFP36 (ZFP36 zinc finger CCCH-type)
- SERPINA1 (serpin family A member 1)
- PENK (proenkephalin)
- EZR (ezrin)
- H2BC12L (H2B clustered histone 12 like)
- RGS2 (regulator of G protein signaling 2)
- NR4A1 (nuclear receptor subfamily 4 group A member 1)
- DUSP1 (dual specificity phosphatase 1)
- H2BC9 (H2B clustered histone 9)
- TPBG (trophoblast glycoprotein)
- PAPSS2 (3'-phosphoadenosine 5'-phosphosulfate synthase 2)
- JUND (JunD proto-oncogene, AP-1 transcription factor subunit)
- TUBA4A (tubulin alpha 4a)
- STC1 (stanniocalcin 1)
- LMO4 (LIM domain only 4)
- JAM2 (junctional adhesion molecule 2)
- METTL5 (methyltransferase 5, N6-adenosine)
- H2BC8 (H2B clustered histone 8)
- DKK1 (dickkopf Wnt signaling pathway inhibitor 1)
- S100P (S100 calcium binding protein P)
- KLF2 (KLF transcription factor 2)
- COL1A1 (collagen type I alpha 1 chain)
- FHL1 (four and a half LIM domains 1)
- HMOX1 (heme oxygenase 1)
- H1-2 (H1.2 linker histone, cluster member)
- CHN1 (chimerin 1)
- EGR3 (early growth response 3)
- PCNA (proliferating cell nuclear antigen)
- ATF3 (activating transcription factor 3)
- CD44 (CD44 molecule (IN blood group))
- FOSB (FosB proto-oncogene, AP-1 transcription factor subunit)
- DST (dystonin)

Down-regulated or lower (56):
- TASOR (transcription activation suppressor)
- KDM5D (lysine demethylase 5D)
- TFRC (transferrin receptor)
- CXCL1 (C-X-C motif chemokine ligand 1)
- SON (SON DNA and RNA binding protein)
- FNBP1 (formin binding protein 1)
- EIF1AY (eukaryotic translation initiation factor 1A Y-linked)
- YME1L1 (YME1 like 1 ATPase)
- SLPI (secretory leukocyte peptidase inhibitor)
- CDC50B (cell division cycle 50 P4-ATPase accessory subunit B)
- ARHGEF12 (Rho guanine nucleotide exchange factor 12)
- ATMIN (ATM interactor)
- CLMN (calmin)
- PAPOLA (poly(A) polymerase alpha)
- DAG1 (dystroglycan 1)
- XPO1 (exportin 1)
- DOCK4 (dedicator of cytokinesis 4)
- B4GALT5 (beta-1,4-galactosyltransferase 5)
- CDK19 (cyclin dependent kinase 19)
- ARPP19 (cAMP regulated phosphoprotein 19)
- ERMP1 (endoplasmic reticulum metallopeptidase 1)
- CD46 (CD46 molecule)
- CRK (CRK proto-oncogene, adaptor protein)
- PSIP1 (PC4 and SRSF1 interacting protein 1)
- EPB41L4B (erythrocyte membrane protein band 4.1 like 4B)
- CALM1 (calmodulin 1)
- DAPK1 (death associated protein kinase 1)
- CLIC4 (CLIC family member 4)
- TXNRD1 (thioredoxin reductase 1)
- ARPC5 (actin related protein 2/3 complex subunit 5)
- CLTC (clathrin heavy chain)
- SERBP1 (SERPINE1 mRNA binding protein 1)
- ZMIZ1 (zinc finger MIZ-type containing 1)
- AGPAT5 (1-acylglycerol-3-phosphate O-acyltransferase 5)
- CPNE3 (copine 3)
- SPP1 (secreted phosphoprotein 1)
- ANOS1 (anosmin 1)
- FBXW2 (F-box and WD repeat domain containing 2)
- TCN1 (transcobalamin 1)
- JAG1 (jagged canonical Notch ligand 1)
- TJP2 (tight junction protein 2)
- SMC4 (structural maintenance of chromosomes 4)
- ICMT (isoprenylcysteine carboxyl methyltransferase)
- CLIC5 (CLIC family member 5)
- SNX6 (sorting nexin 6)
- NEK7 (NIMA related kinase 7)
- ATP1A1 (ATPase Na+/K+ transporting subunit alpha 1)
- TARBP1 (tRNA guanosine 2 -O-methyltransferase TARBP1)
- LPGAT1 (lysophosphatidylglycerol acyltransferase 1)
- CTDSP2 (CTD small phosphatase 2)
- OLFML2A (olfactomedin like 2A)
- ADAM10 (ADAM metallopeptidase domain 10)
- SORL1 (sortilin related receptor 1)
- DDX3Y (DEAD-box helicase 3 Y-linked)
- HOOK2 (hook microtubule tethering protein 2)
- ELP1 (elongator acetyltransferase complex subunit 1)
